Gene list: CPC013 MCF7 24H-BRD-K35638681-10.0
Species: Homo sapiens
Database: Enrichr library LINCS L1000 Chem Pert
Set type: genes differentially expressed after treatment with a drug or compound
Resource: https://clue.io/

Up-regulated or higher (92):
- AASS (aminoadipate-semialdehyde synthase)
- ABCA4 (ATP binding cassette subfamily A member 4)
- ABCC8 (ATP binding cassette subfamily C member 8)
- ABCE1 (ATP binding cassette subfamily E member 1)
- ABCF2 (ATP binding cassette subfamily F member 2)
- ADAR (adenosine deaminase RNA specific)
- ADCYAP1 (adenylate cyclase activating polypeptide 1)
- ADH5 (alcohol dehydrogenase 5 (class III), chi polypeptide)
- AGRN (agrin)
- AHR (aryl hydrocarbon receptor)
- AK2 (adenylate kinase 2)
- AKIRIN2-AS1
- AKR1A1 (aldo-keto reductase family 1 member A1)
- ALDH1A3 (aldehyde dehydrogenase 1 family member A3)
- ANAPC5 (anaphase promoting complex subunit 5)
- ANGPT2 (angiopoietin 2)
- APOE (apolipoprotein E)
- ARHGAP19 (Rho GTPase activating protein 19)
- ARHGAP22 (Rho GTPase activating protein 22)
- ATP6V0A1 (ATPase H+ transporting V0 subunit a1)
- ATXN2L (ataxin 2 like)
- BRD3OS (BRD3 opposite strand)
- CACYBP (calcyclin binding protein)
- CALCRL (calcitonin receptor like receptor)
- CAPRIN1 (cell cycle associated protein 1)
- CARMIL1 (capping protein regulator and myosin 1 linker 1)
- CASKIN2 (CASK interacting protein 2)
- CBLL1 (Cbl proto-oncogene like 1)
- CCDC144A (coiled-coil domain containing 144A)
- CD247 (CD247 molecule)
- CEBPB (CCAAT enhancer binding protein beta)
- CELF2 (CUGBP Elav-like family member 2)
- CFH (complement factor H)
- CHRNA2 (cholinergic receptor nicotinic alpha 2 subunit)
- CLCNKB (chloride voltage-gated channel Kb)
- CLEC16A (C-type lectin domain containing 16A)
- CLN3 (CLN3 lysosomal/endosomal transmembrane protein, battenin)
- CLN5 (CLN5 lysosomal BMP synthase)
- CLN8 (CLN8 transmembrane ER and ERGIC protein)
- COL10A1 (collagen type X alpha 1 chain)
- COX7A2 (cytochrome c oxidase subunit 7A2)
- CRYGB (crystallin gamma B)
- CRYGC (crystallin gamma C)
- DBP (D-box binding PAR bZIP transcription factor)
- DCK (deoxycytidine kinase)
- DNAJB4 (DnaJ heat shock protein family (Hsp40) member B4)
- DPM2 (dolichyl-phosphate mannosyltransferase subunit 2, regulatory)
- DTL (denticleless E3 ubiquitin protein ligase adapter)
- DTNA (dystrobrevin alpha)
- DYNC1LI2 (dynein cytoplasmic 1 light intermediate chain 2)
- EPN2 (epsin 2)
- ETF1 (eukaryotic translation termination factor 1)
- FBXO24 (F-box protein 24)
- GAPDH (glyceraldehyde-3-phosphate dehydrogenase)
- GFAP (glial fibrillary acidic protein)
- GHR (growth hormone receptor)
- GNAT1 (G protein subunit alpha transducin 1)
- GPD2 (glycerol-3-phosphate dehydrogenase 2)
- GPRASP3 (G protein-coupled receptor associated sorting protein family member 3)
- GTPBP8 (GTP binding protein 8)
- GYS1 (glycogen synthase 1)
- HAVCR1 (hepatitis A virus cellular receptor 1)
- HBB (hemoglobin subunit beta)
- HLA-F-AS1 (HLA-F antisense RNA 1)
- IDS (iduronate 2-sulfatase)
- IFT122 (intraflagellar transport 122)
- IGF1R (insulin like growth factor 1 receptor)
- IL16 (interleukin 16)
- IMPG1 (interphotoreceptor matrix proteoglycan 1)
- ISG20L2 (interferon stimulated exonuclease gene 20 like 2)
- ISYNA1 (inositol-3-phosphate synthase 1)
- ITGBL1 (integrin subunit beta like 1)
- LAMB4 (laminin subunit beta 4)
- LSM14A (LSM14A mRNA processing body assembly factor)
- MAPKBP1 (mitogen-activated protein kinase binding protein 1)
- MARS1 (methionyl-tRNA synthetase 1)
- MISP (mitotic spindle positioning)
- OAZ2 (ornithine decarboxylase antizyme 2)
- OPRM1 (opioid receptor mu 1)
- PLS1 (plastin 1)
- PMM2 (phosphomannomutase 2)
- PTK2B (protein tyrosine kinase 2 beta)
- PTPN22 (protein tyrosine phosphatase non-receptor type 22)
- RAB14 (RAB14, member RAS oncogene family)
- RBFOX1 (RNA binding fox-1 homolog 1)
- RBM6 (RNA binding motif protein 6)
- SHC1 (SHC adaptor protein 1)
- SNHG20 (small nucleolar RNA host gene 20)
- TM4SF1 (transmembrane 4 L six family member 1)
- UGT8 (UDP glycosyltransferase 8)
- USP14 (ubiquitin specific peptidase 14)
- ZNF10 (zinc finger protein 10)

Down-regulated or lower (36):
ASGR2 CISD1 STAT5B GUCY1A2 BCLAF1 UBE3C TGFBR2 CCHCR1 ANXA5 DUSP4 L1CAM FKBP4 PLS3 SLC22A1 COL6A1 CD7 CCNC PAFAH1B3 DDX19A RPS6 APOC4 H2AC4 SLC3A2 PLP1 ADAM3A
MRPL19 ATP6V0A2 PLXNA1 GABRG2 DPYD PLXDC1 ALAD AMH GGCX CLINT1 BRCA2
